Organism: Homo sapiens
Source: CM4AI KOLF21J CRISPRi Gene Perturbation Atlas, Harmonizome

Up-regulated genes (210):
PCLAF, PRM1, UTS2, APOBEC1, LGALS2, BEND7, CNTF, IFIT1B, SOX30, SLC22A24, PEX2, LCN8, FAM90A12, SLITRK2, TRPM5, CHIC1, CD22, CD86, CRTAP, C5orf46, HDAC2, SIRPB2, TTC24, MIP, SPP2,
SNRNP40, OR2D3, MTFR1, CPPED1, GPT, POTEI, ART1, SPATA31G1, ATP2B3, LRRC31, ARHGAP39, OASL, TMEM38A, PRKAG3, IGFN1, ERICH6, TIMM23, LIPJ, DHH, SLC51A, CHAT, MYZAP, RNASE6, CMKLR2, ELAVL2,
VPS51, DENND1B, TMCO2, SUPT20H, OR10A6, NRAP, PRB4, WWP2, STOML3, CSGALNACT2, GALP, IFITM3, IL17REL, LRCOL1, SLC35G5, DEFB123, KCNC2, SPIC, USP36, RHOG, SMIM41, POF1B, HAS1, NUPR1, PPM1K,
GC, APOA2, GLYAT, RAB44, DPYSL5, SNX22, DLL4, SLC5A6, OPN3, POSTN, OLFM4, DSPP, TRADD, FFAR4, BCL11B, GDF7, UCN, PCDHA7, LDHC, CBLN2, CDH3, H2BK1, HSPB1, GRXCR2, FAXC,
GATB, SLC28A2, PDZD9, SLC38A8, ST6GALNAC2, HBG2, ASIC1, RSPO1, BPNT1, CCL25, APOL1, COL9A3, ARPC3, QRFP, ZNF475, MYLK2, PCDHB7, ADRB1, UNC13C, ZNF224, ARL14EPL, ANKRD30B, DDI1, SPATA9, SP7,
SYTL4, MT1HL1, LGALS4, PRSS16, TNIP3, MUCL1, CYB5D2, ACSM5, NR5A1, UQCC2, PVRIG, SLX1B, ZNF528, BEST1, KCTD15, COL6A5, TTBK2, PTH2, HCFC2, GOLGA6L10, IQCF1, ANXA8, KCNE4, TREH, PCDHA1,
PHKG1, CELF3, NFILZ, ZNF804B, ARHGEF10L, SYT5, NDUFAF3, MYL4, DUSP4, POU6F2, FGF5, KCNE1, THRSP, HCAR1, ERVFRD-1, AZIN1, ZBED11, CLCNKA, PAX6, SIM1, GJB3, SVOPL, CYP4B1, MS4A6E, BMX,
OR52A5, NRN1, GMFG, PPAT, ASB8, CAVIN1, ERFL, SPATA46, MAP3K7CL, NMS, MCHR2, ZNF596, RNF214, CNTN2, DMTN, SFRP1, TEKT2, TRHDE, GBP1, SNRPF, BPIFB1, ENTPD3, NR2F2, LRRC3C, TRIP4,
GAS2L2, MEX3A, SPINK4, OR6C76, KLF4, PRPF8, DAB2IP, SPATA13, LIPH, SLC51B

Silenced gene: ZBTB45
